# Vemurafenib

Organism: Homo sapiens
Source: Enrichr library LINCS L1000 Chem Pert Consensus Sigs
Set type: genes differentially expressed after treatment with a drug or compound
Resource: https://maayanlab.cloud/sigcom-lincs/#/Download

Up-regulated or higher (232):
DNAJC12, PADI2, MRPS18B, ENPEP, ASPA, OLFML3, S100P, TMEM176A, RMND1, SMAD1, DDIT4, TOX, GMDS, IFRD1, SIRT5, TMEM260, CPD, CTH, ATF1, SPRY2, CEMIP, ARHGEF2, ENPP2, OARD1, SLC2A10,
PMS1, SH3BGR, EHBP1, CEP57, FKBP11, POLR2G, MOCOS, USP1, PFN2, EXOSC8, RSL24D1, LPAR1, RPS6KA2, GOT1, ALDH6A1, CCNB1IP1, STEAP1, DPH5, CDC42BPA, NFIL3, DOK5, CHAC1, PDGFRA, SATB2, TMEM126B,
INHBE, ACP6, TBL1X, RIOX2, ZFAND1, GFAP, CLIC4, EIF5, ANXA1, LYPLA1, TMEM38B, MBP, HERPUD1, PSIP1, EEF1E1, ZNF32, PROM1, SLC43A1, SLC3A2, PTPRD, CHN2, ITM2A, NID2, TBC1D16, PSPH,
SPG11, GRB10, ATF4, ACTA2, GLG1, MTIF2, PKP4, CXCL12, CAMK2N1, CCDC90B, CASP1, SYT1, METTL5, PBX1, SEL1L3, STC2, CEBPG, PLGRKT, LRRC17, NQO2, SLC39A4, MRPL58, WDR41, PLCB1, ANK3,
HOXB7, LOX, HLTF, RMDN1, HOMER1, HAUS4, UPP1, PIGP, AKR1C3, ZNF518A, TCEA1, NRCAM, ADAMTS5, GALNT12, SUPT3H, PBLD, N4BP2L2, PIGK, TIMM9, KRCC1, SLC1A5, CALB1, PLP1, HEPH, ASNS,
GRIA2, SEL1L, PSAT1, HDDC2, DUS4L, SLC7A11, DDIT3, UCK2, SGPL1, SEPHS1, PYCR1, MID1IP1, EIF4EBP1, TGIF1, MRPS16, LONP1, TMEM267, C2CD5, HAX1, FYN, LMO4, XBP1, PDE8A, ANP32B, CLC,
PRNP, TMEM47, VWA8, CA2, PCK2, BCAT1, COG5, TFF3, SLC38A1, SLC1A4, SHMT2, CSNK1A1, ADCY1, HSPA9, PLPP3, ABCG1, MAP2K6, PTN, EVI2A, FCGBP, MAP2K5, SLC7A5, SLC7A1, ECI1, TSEN2,
MTHFD1, PAAF1, AIMP2, AUTS2, VEGFA, RCAN1, NUPR1, FGF1, NES, PTER, HNMT, PTX3, EMX2, DUSP6, PHGDH, NMRK1, SNAPC5, LRIG1, TRIB3, DDR2, GTPBP2, OGT, LDB2, SPATS2L, CBS,
GPR37, TSC22D3, ENOPH1, RIDA, LIPT1, SH3YL1, ZCCHC8, PTPN4, FAM86B1, TPBG, CTSG, EBAG9, DET1, OLFML2A, XPOT, DDX10, COL3A1, PROSER1, ASS1, EIF2S2, LARP6, ADD3, PRIM1, HSPA13, CST7,
SMOX, MRPL15, PTPRZ1, IGFBP5, ANK2, MTHFD2, THY1

Down-regulated or lower (245):
SPRR1B, E2F2, ST14, SOD2, CYP51A1, SDC4, FN1, HSPH1, NDNF, ZFP36, TAX1BP3, FLNA, GADD45B, CLTB, TM4SF1, C3, CES1, IFI27, ERG28, CCL19, TGFBI, LDLR, CD52, NEU1, ACAT2,
MS4A1, PLA2G15, CCND3, STK17A, DBI, CD9, IFI30, FADS3, RFTN1, STK26, FADS2, OSBPL10, DUOX1, BNIP3, LYPD3, LBH, BIRC3, CD40, DHCR7, CETN2, CLIC3, EMP3, CCL20, MARCO, CYB5A,
C7, TPSAB1, TUBB4B, TMEM45A, BMP2, HMGCS1, MT1X, INSIG1, DUSP3, TM7SF2, ELOVL5, SERPINB7, RDH11, VAMP8, RRAD, ALDOC, ZNF185, CCN5, CD59, CCL2, IRF8, PAGE4, TNIP1, TUBB6, ZBED2,
NR4A1, PLIN2, MCAM, TUBB3, LSS, CYP1B1, SLC2A6, SFTPA2, BAG3, TNFSF10, ATP6V0D1, MAP7D1, NFKBIA, GEM, FUCA1, CKS2, DEGS1, MSMO1, PEA15, TUBA4A, SC5D, WFDC2, AOX1, ATP1B3, IL7R,
S100A10, CEMIP2, TMBIM1, HSPB1, KLHL21, RAB11FIP1, SIK1, TIMP3, CDKN1A, DHCR24, DRAM1, SOCS1, ZBTB16, SFTPD, CLCA2, TAP1, GSTP1, FADS1, TUBB2A, DNAJA1, DEF8, GAL, ACSL1, LPIN1, MICAL1,
IL32, TIPARP, MT1E, EZR, TAGLN2, JMJD6, FOSB, MVP, PHLDA2, UBE2S, FDPS, MYD88, FABP4, ADH1B, EBP, ID3, PERP, DES, RRAS, SFPQ, MAF, TBC1D9, CFB, CGA, SFTPB,
HOPX, LTB, LIPG, TCL1A, NSG1, LDOC1, USP7, PNPLA3, GPX3, FGG, PIP, TYMP, FASN, IFI6, PNP, SCD, KRT14, SFTPC, NSDHL, MSMB, IDI1, SCGB1A1, HSPA8, DNAJB2, HSD17B7,
AOC3, MAGEA6, NEFH, MYL6, TFRC, TNFAIP3, PFKFB3, SP110, TPSB2, CXCL8, CYP4B1, FSTL3, PARP12, NKX3-1, SLC25A1, ATP6V0E1, PCNA, FDFT1, NPC1, TGM2, SQLE, TMEM255A, TUBA1A, MYL9, HSPB8,
SLC1A1, GLUL, CKB, CST6, ADAMTS1, NR3C1, GCH1, PGC, BTG2, L1CAM, REEP1, HSPA1A, DNAJB1, TNF, PLN, JUN, ALOX15B, STK10, RAI2, KLK11, KLK3, STAP2, SGK1, NDRG1, RELB,
FILIP1L, EFNA1, PRDX1, FASTKD5, SWAP70, CYB5R3, GMPR, MMP7, RIPK4, ATP6V1D, GPNMB, CAVIN1, ACSL3, ME1, RFX5, KLK2, GPRC5A, LPAR6, CD70, HSPA6
